Set: fluorouracil mus musculus gds771 chdir
Species: Mus musculus
Database: Enrichr library Drug Perturbations from GEO 2014
Study: GDS771
Set type: genes differentially expressed after treatment with a drug or compound
Resource: http://www.ncbi.nlm.nih.gov/geo/

Up-regulated or higher (151):
Srsf7, Taf9-ps, Tial1, AU020206, Arf4, Fosb, Eef1a1, Basp1, Rac1, Brd4, Baz1b, Mcl1, Mapk14, Eif1, Prpf6, Gm10845, Arpc2, Tuba1a, Dnaja1, Rpl10a, Rps24, Retreg1, Ahnak, Tut7, Rps11,
Cd93, Ptma, Dynll2, Ahcyl1, Mprip, Srrm1, Smc4, Arglu1, Otud4, AI153421, Sf3b1, Ss18, Atxn2, Cd164, Ddx6, Csnk1a1, Ldha, Wnk1, Myb, Ivns1abp, Ctla2b, Ddx17, Mtf2, Iqgap1, Jund,
Bach1, Calm2, Plgrkt, Upf3b, Eef2, Tsc22d1, Glud1, Cd47, Hspa9, Trim25, Cmip, Nfkb1, Arfgap2, Tpt1, Gsk3a, Cd1d1, Pisd, Nrip1, Cnbp, Cytip, Zc3h11a, Gm4354, Nucleolin, Rsrp1, Bnip2,
Akirin2, Ago2, AI837905, Dek, Srsf5, Rpl28, Rps28, Itsn1, Pptc7, Ewsr1, Rps3, Gtf2i, Rpl5, Chd4, Dennd5a, Gpd2, Rack1, Ski, Mef2d, 161913_R_AT, Tax1bp1, Etnk1, Sp1, Kctd12, Pabpc1,
Cltc, Usp7, Cct4, Elovl5, Rps12, Ddx3x, Gm15772, Lmo2, Dnaaf10, Atp5pf, Brox, Rpl34, Klf4, Ankrd33b, Vmp1, Lats2, Slc20a1, Cbfb, Psma3, Pum2, Atp2a3, Jarid2, Rela, Eif4a2, Gdi1,
Saraf, Eif2s2, Gas5, Rps3a1, Zfand5, Klf9, Gm12191, Tmod3, Gnai3, Gm15421, Cd24a, Rps4x, Tab2, Clic4, Rpl3, Pcx, Rplp1, AA407107, Ly6e, Rps18-ps6, Fam107b, Clk1, Son, Trafd1, Fos,
Hif1a

Down-regulated or lower (50):
102098_AT, Actb, Atp5f1a, Atp5if1, B2m, Ccng1, Cox6c, Ddit4, Dynll1, Emp3, Frrs1, Ftl1-ps2, Gabarapl1, Gapdh, Glrx3, Gm14438, Gpi1, Hmgn1, Hspa8, Itm2b, LOC100044627, Ly6a, Myl12b, Nhp2, Nop10,
Nras, Nsun2, Pla2g12a, Rabac1, Ran, Rbm14, Rbm17, Rbm3, Rpl13, Rpl18, Rpl23a, Rpl41, Rpl7a, Rpl8, Rplp0, Rps17, Rps19, Rps23, Rps26, Taf1d, Tapbp, Tgtp2, Ybx1, Ywhaq, Zmat3
